# CRCGN017_MCF10A.TP53.M_24H:G18

Organism: Homo sapiens
Source: Harmonizome dataset Carcinogenome Chemical Perturbation Carcinogenicity Signatures
Set type: small molecule perturbation
Association: gene-small molecule perturbation associations by differential expression of gene following small molecule perturbation
Measurement: gene expression by L1000 assay

sirolimus 1.11 um perturbation at 24 h in MCF10A.TP53.M (Carcinogenome)

Increased expression (34):
SPAG4, MAMLD1, KLHL21, SCCPDH, CCDC92, AGR2, EDEM1, IGF2BP2, MYC, ABCC5, HMGA2, FHL2, PIGP, USP24, CXCL2, TNIP1, SLC75A1, EIF4EBP3, DZIP1, CDCA4, AHNAK2, TBPL1, P4HA2, ARAP3, KIFBP,
CETN3, SLC41A3, PTPRE, TSPAN4, DCUN1D4, SSBP2, SPRY2, PDGFA, HSD17B8

Decreased expression (40):
- HAT1 (histone acetyltransferase 1)
- PMM2 (phosphomannomutase 2)
- DNAJA3 (DnaJ heat shock protein family (Hsp40) member A3)
- CLPX (caseinolytic mitochondrial matrix peptidase chaperone subunit X)
- CCNB1 (cyclin B1)
- STAP2 (signal transducing adaptor family member 2)
- HMG20B (high mobility group 20B)
- PRR15L (proline rich 15 like)
- TMEM186 (transmembrane protein 186)
- KRT14 (keratin 14)
- TRIB3 (tribbles pseudokinase 3)
- INSIG1 (insulin induced gene 1)
- DDIT4 (DNA damage inducible transcript 4)
- DNAJC7 (DnaJ heat shock protein family (Hsp40) member C7)
- ELOVL6 (ELOVL fatty acid elongase 6)
- ITGAE (integrin subunit alpha E)
- ECSIT (ECSIT signaling integrator)
- IFI30 (IFI30 lysosomal thiol reductase)
- CCNC (cyclin C)
- SNRPA1 (small nuclear ribonucleoprotein polypeptide A')
- ANKRD10 (ankyrin repeat domain 10)
- ALDOC (aldolase, fructose-bisphosphate C)
- CLDN7 (claudin 7)
- SNX2 (sorting nexin 2)
- SLC25A2 (solute carrier family 25 member 2)
- TUBA4A (tubulin alpha 4a)
- TIMM44 (translocase of inner mitochondrial membrane 44)
- CARS1 (cysteinyl-tRNA synthetase 1)
- STIP1 (stress induced phosphoprotein 1)
- INTS12 (integrator complex subunit 12)
- HERC6 (HECT and RLD domain containing E3 ubiquitin protein ligase family member 6)
- RAB17 (RAB17, member RAS oncogene family)
- HSPB1 (heat shock protein family B (small) member 1)
- SESN1 (sestrin 1)
- DDX23 (DEAD-box helicase 23)
- BRMS1L (BRMS1 like transcriptional repressor)
- NRBP1 (nuclear receptor binding protein 1)
- MLLT11 (MLLT11 transcription factor 7 cofactor)
- H2BC12 (H2B clustered histone 12)
- METTL22 (methyltransferase 22, Kin17 lysine)
